Set: A549_Obatoclax Mesylate_1µM_24h
Species: Homo sapiens
Database: Harmonizome dataset Sci-Plex Drug Perturbation Signatures
Description: Obatoclax Mesylate 1µM perturbation in A549 cell line at 24h timepoint (Sci-Plex)
Set type: drug perturbation
Association: gene-drug perturbation associations by differential expression of gene following drug perturbation
Measurement: gene expression by RNA-seq

Increased expression (500):
ALDH3A1, GAPDH, TXNRD1, FTL, SPTBN1, AKR1B10, KRT18, CYP1B1, NPAS2, ALCAM, GLIS3, SLC12A2, SLC7A5, ASPM, NQO1, NCOA3, NRCAM, RORA, ROCK2, TOP2A, HUWE1, ARHGAP11B, GCLC, CENPF, GNPDA1,
KANSL1, AKR1C2, DSTN, PACSIN2, ACTG1, BICC1, SCD, RPL15, KDM2A, FTH1, CYP24A1, B4GALT5, AOPEP, BSG, ZMYND8, STK32B, MAP1B, ATP2B1, WDPCP, COX8A, FN1, SMAD3, GCLM, RPLP1, ATRX,
RAB10, DIAPH2, THOC2, ATAD5, WDHD1, ZC3HAV1, ELF3, ANP32A, DOCK1, TUBB, KDELR1, UBASH3B, MPG, TTC28, PRKCA, SERPINE1, SH3D19, GNAQ, S100A10, IMMP2L, CMIP, CENPP, TMCC1, MKI67, UBTF,
MAP4, MORC4, CUEDC1, TCF7L2, TMPO, TGOLN2, PTEN, ALDH3B1, TIPARP, GLG1, RPL8, BAZ1A, MYH9, TXN2, NRP1, PFKP, PTGES3, CEP128, PDIA4, TANGO6, JMJD1C, LMBR1, ADGRA3, RPS16, NCKAP1,
NPEPPS, KCTD1, CDK5RAP2, CAND1, HIPK2, PHF14, LRIF1, MAGI3, SIPA1L3, TMEM245, PHACTR4, FBXO11, ACLY, CUL5, ATXN10, LARGE1, DNMT1, CAPZB, RFWD3, CKAP4, PLEKHA6, FOSL1, NCOA7, CDK17, ATAD2,
HACD3, RNFT2, PIAS1, NOL10, CYRIB, ATXN7L1, DHRS3, CCNT1, NAMPT, CKAP5, SMIM44, RPS6, DHRS7B, SIL1, TPI1, KPNB1, PPIG, USP3, PAFAH1B1, LIMS1, ACTR2, AK1, CRADD, SLC31A1, RPL23,
MFHAS1, TBL1XR1, PPP6R3, MBNL1, NAA50, GRIN2B, GPR39, CENPI, KIF5B, MARK3, AUTS2, DNM2, KIDINS220, RTN4, PALS1, CCNT2, MUSK, FOXK2, TPM3, ZNRF3, TRIO, SSH2, CSE1L, TMSB10, RPS8,
PHKB, GPBP1, AKR1C1, NUDC, PANK2, RNASEH1, DHDDS, XRCC4, ZNF638, STT3B, IPO7, SET, RPL13A, HAT1, SLC23A1, RPL5, SMC1A, HMGCS1, ELOVL5, ARHGAP18, SHC1, NCOA2, UBR4, EIF4E, TAB2,
PDZD8, SAMD1, BRCC3, ADGRG6, ARHGEF11, KCMF1, MTMR3, BMPR1A, COPS3, AATF, SMC4, UBE3A, CHD4, DDX6, MAPK1, PARN, SH3PXD2A, DNM3, EDN1, PALLD, KDM6A, SLC41A2, PPP4R3A, CLPTM1, CENPE,
DYNC1LI2, SLC6A6, TRAPPC9, SUZ12, ASH2L, BPTF, ERCC3, GLI2, PDIA6, UBA2, SETX, ENAH, BRI3BP, RPL39, CCDC91, H3-3B, TBC1D22A, GALNT10, RPS19, MVP, ANLN, S100A6, CD109, CCDC14, MYO1B,
CEMIP2, DYNC1LI1, TNS3, RPL12, PLCH1, EREG, RBMS2, CNTNAP3, TSPAN15, HEATR1, SRPK1, NXPE3, CEP85, GSTCD, CTSD, ANXA2, UIMC1, PCSK5, ZNF800, SPPL3, PCLAF, BLM, PCNP, JPT1, ADAM9,
CSNK1D, MYOF, MYEOV, FBXL17, NCAPG2, TMBIM6, XRCC5, CD81, AFTPH, COP1, MARCKS, FOXM1, ST3GAL5, PCDH9, MRTFB, HDGF, HSDL2, RABGAP1, EPB41L2, SLC35F3, PBX3, MCM8, APLP2, TBC1D4, TCERG1,
ZNF367, DMTN, ENO1, IPO9, DDB1, DNAJC5, ABHD2, CLSPN, PPP2R5C, IER3, EML4, CAPRIN1, CHLSN, RSRC1, RRP12, IGFBP3, TUBA1B, NF1, ARPC2, HMGA1, POLA1, CCDC137, AQP3, RAB3GAP1, TRAF3,
DOCK10, EPDR1, WWP1, PDSS2, NOP56, RAD21, FERMT2, TBK1, PRELID2, STAU1, RBL1, DNA2, IL1R1, VPS13B, G3BP1, BAZ1B, PRDX5, KIF18B, HSPA5, GSR, SMARCC2, EMP2, C6orf62, CTNNA1, NARS2,
ALDH7A1, EP400, AQR, WDR73, CD320, ABI2, RNF10, TTC27, NCAPD3, ATAD1, TNRC6A, TRMT112, MAP2K3, C1QBP, BLVRB, CDC123, SERTAD2, RC3H2, SLC35E3, SLC25A3, TMEM131, ADD1, RPL31, ST8SIA4, FBXO36,
DHCR7, MMS19, KIF14, DAPK1, YLPM1, MB21D2, NSUN2, RACGAP1, USP1, AREG, APOO, NAA15, PLS1, SLC38A10, KIAA1328, PLCB4, UBE2D2, IGSF1, PHF21A, ELMO1, MBOAT7, ZFAND5, ITM2B, EXOSC6, GNAS,
SUMF2, HSD17B11, EIF5B, MYPOP, LY6E, UBB, CRTC1, VPS13A, GPD2, ANXA4, RPS21, ARHGAP32, CHST11, SFPQ, BCAT2, YES1, SUPT20H, EPB41, PTPN11, AUP1, LRRFIP1, WDR72, FLOT1, PRAG1, KNTC1,
UBQLN1, ATF7IP2, NOP58, ATF7IP, ADGRV1, NDUFS1, RAI1, RBMS1, MZT2A, SEMA3C, SCAPER, MTF2, PRRC2C, METTL2A, GXYLT1, BHLHE40, FADS2, NUP107, STX2, EIF4B, HECW1, CFAP44, CD2AP, HSP90B1, ADNP2,
SLC4A7, TUFM, TMEM167A, MMS22L, ANKRD30A, ASCC3, RBBP7, UBE2D3, TRIM9, CANT1, SOX6, GPC1, NAP1L1, SNX5, SFXN1, LRP5, ZNFX1, LYN, TASP1, MIS18BP1, URI1, PDS5B, CHAF1A, SF3A3, PITPNC1,
MTR, ZNF789, DHX34, UGGT2, CELSR2, GPATCH2, THUMPD2, DIAPH1, SMARCC1, USP49, ZNF124, POLE2, ZFP36L1, ZCCHC2, SH3BP5, CKAP2L, CAMK2G, HMGN1, CRK, CYP20A1, UACA, MTMR2, ELOVL6, FBXW11, MCM10

Decreased expression (500):
PDE10A, ABCC3, KRT81, KYNU, CLU, RHPN2, PAPPA, CNTN1, MYO10, PDE3A, MYO1E, TBC1D8, PDE4D, ACTN4, CACNA1D, THSD7A, GPRC5A, PTPRJ, HIP1, EHBP1, MSI2, MUC5B, LGR4, MED13L, EFNA5,
SHANK2, GPX2, CNTNAP3B, BCL2L1, MUC5AC, IGF1R, SQSTM1, PRKCSH, PATJ, TNRC6B, BAIAP2L1, TNRC18, SYNE2, ABCC4, FBXL20, LRP10, RNF145, GMDS, SMAD2, PTGR1, HERC4, WWTR1, CP, RACK1, MAP7,
LARP1, PDE8A, FHIT, ARHGAP26, VCL, GOLGA4, THSD4, BASP1, VMP1, JUP, SOS1, EZR, RERE, KRT7, FRMD3, RAPH1, LPGAT1, MKLN1, SETBP1, CSGALNACT1, CLIP2, DOCK5, MDM2, PM20D1, BRD4,
PLA2G4A, NT5C2, ZBTB20, PCNX2, ZSWIM6, ERC2, AGR2, ANK3, RARRES1, TFPI, HOMER2, MLLT10, EGLN1, ARL15, CANX, EPHX1, SYT1, EPS8, ST6GAL2, RBFOX3, PDLIM5, PRKCE, SVIL, PKM, UBR5,
RNF19A, EVA1C, KIF13B, DUSP16, FAF2, SLC38A2, FBXO17, FGA, CRIM1, PCED1B, TBL1X, CST3, ABCC1, NUFIP2, BCAS3, B4GALT1, RAB1A, ACBD3, ATP1B3, FGG, MYO1D, GFPT1, SRPK2, SLC22A3, GIPC1,
TP63, RSL1D1, DLGAP4, PTP4A2, BABAM2, FGFR1, GOLPH3, KDM4C, KANK1, SNRNP200, VPS53, CLIP1, SEC11A, TACC1, SERPINA2, CALD1, MYO18A, DSPP, TACC2, CDS2, ACSL3, NBAS, SLC44A1, RBPMS, KDM5B,
NFIA, CACNA2D1, ARID2, NFAT5, NRG1, CD44, POTEF, ARHGEF12, RAPGEF2, PPP2R2A, FLNA, USP53, GPRIN3, GRAMD1A, ITGB1, MED13, DENND1A, RILPL1, RPS6KC1, SLC25A37, NR4A1, USP32, ANKS1A, PTP4A1, TENT2,
PHLPP2, ARHGEF28, RALY, ARFGEF1, SRGAP1, NDUFS8, ADAR, VPS54, HECTD4, TM4SF20, TCF12, IRS2, SPATS2L, DNAAF9, DENND5B, SUPT6H, OPHN1, RBM6, DYM, PPP1R9A, GPCPD1, GBE1, TBC1D14, SEMA4B, CHD9,
CPEB2, FMN1, ASH1L, HGD, CAMK1D, CALCOCO2, CFH, UBE2R2, AHCYL2, CD55, CHD7, TMEM51, TANK, SPG7, TRAM1, PDE7A, CPLANE1, LMNA, PPARG, DIS3L2, KHDC4, CPLX2, UBAP2, HIF1A, R3HDM1,
ANXA11, MISP, ALDH1A1, RUVBL2, ABHD12, PBRM1, MGST1, CLTA, SKIL, BUD23, ETFA, P3H4, CEP350, NEK9, PHKA2, NEB, GGNBP2, EIF3B, MYO15B, CUL3, USP47, BCAS1, NEO1, DMXL2, ASPH,
LMAN1, ZNF33A, CLDN2, FAM168A, NEDD9, PPP6R2, CMTM8, TALDO1, MARK2, MYLK, LITAF, EIF3K, NNMT, ABTB2, COL4A4, AVL9, SYAP1, TMEM164, BOD1L1, TAOK3, UTRN, BMP6, IFT74, MTFR1, SMOC1,
AP2B1, ANKIB1, SETD5, CD151, TAF15, CCDC88A, KIZ, PHYKPL, RBMX, ZNF461, TADA2A, PABPC1, GRAMD1B, PELI2, SANBR, HSPD1, USP36, INVS, PIK3C2A, PHF3, BLTP3B, TMEM65, FAM107B, ATOSA, WDR26,
NUP98, LTBP4, CCND3, TNPO1, AP3B1, SMAD6, WDR35, SDCCAG8, AXL, RPS4X, CNNM2, PELP1, UNC13A, HM13, VPS72, RIN2, CUL4A, LCOR, MAPK1IP1L, VPS35L, ZFYVE16, ZFAND6, MEF2A, HIBADH, XRCC6,
GALK2, ALS2, ARHGEF2, DDOST, UTY, FNDC3B, OS9, GALNT11, WIPF1, LAMP2, PCNX1, SOX9, CDK12, BRWD3, SREBF1, PCGF6, GTF2H1, HNRNPK, LUC7L, MTHFD1, SEC63, CHCHD2, GOT2, LAMA5, C2CD5,
NUP155, NOSTRIN, ZNF251, CPSF1, FCGBP, RBM39, UBE2H, HEATR5A, PUS7, SERPINB6, CD46, NFX1, SNX4, BRAF, DPP9, C2orf42, ATXN3, PDXK, ETV6, TBCE, WWP2, OSBPL9, PRTG, GPATCH2L, CDR2,
SHLD1, PPFIA1, PRDX1, LATS1, PRPF3, SYMPK, TMEM87A, R3HDM2, CD63, DCTN1, TMEM41B, DENND11, NUDCD3, MPRIP, IKBIP, LRRFIP2, AGO2, TRPM7, SNW1, TANC2, TPR, HSPA9, CCNI, SMARCAD1, TCF25,
SCAF11, ZZEF1, TXNDC15, FOXP1, PARD3, NTN4, NUCB1, SWAP70, DCP1A, FAM13B, NUP210, PAQR5, FAM168B, LTBP1, CAMTA1, ATE1, CKS2, EML2, MUC13, TFG, G3BP2, DMAC2, INTS10, UBE2G1, BIN3,
CTTN, ZFYVE9, COG4, APP, FZR1, ZFHX3, MMAB, NR1D2, PRDX3, PDE1C, ERGIC1, TSG101, AVPI1, ZSCAN5A, CCSER2, DCAKD, SCARA5, KEAP1, PLXNA2, ZNF346, UBXN2A, TMEM135, NUAK2, IGSF3, USP54,
UBALD1, ZNF146, SAFB2, ATP13A3, PFN1, SLA2, MTFMT, TGFBR3, ARFGEF2, HIBCH, CYFIP1, REPS1, RAD54L2, MLXIP, PROCR, TIMM13, TOM1L2, FILIP1, EFR3A, RNF111, SINHCAF, PTPN2, RHOC, TMTC2, SMAD5,
SETDB1, MIB1, MAVS, SPRED2, PMM2, PHACTR2, DENND5A, ABHD17C, SNAP25, ZNF148, ITGA3, ABHD3, THRB, CAPZA1, UBA52, TNFRSF1A, CCDC146, GON4L, TLE5, SMG7, LETMD1, SGCE, LDLRAD4, INTS6, LRP8
